exisulind-309
Homo sapiens, Harmonizome dataset CMAP Signatures of Differentially Expressed Genes for Small Molecules

Set type: small molecule perturbation
Association: gene-small molecule associations by differential expression of gene following small molecule perturbation
Measurement: gene expression by microarray

Increased expression (100):
STMN1 EXOC3 MAP2K2 FUT2 RETREG1 GSK3A CLCN7 ELF4 KHK EFNB3 TCF3 NPPA FOXC1 H4C11 PPIL2 NR2F6 VPS39 PTOV1 MMACHC SMO JOSD1 ITGA5 FARP1 KCTD13 B3GNT3
CACTIN WDR13 H2AZ2 TNS2 CPSF1 CDK5 SLC7A11 ARVCF NPRL3 SCAMP4 LONP1 TREML2 CASC3 CTAGE9 PTGS1 PLGRKT ZBTB40 CHRNA3 AQP3 TNK1 MEAK7 BATF3 SLC17A7 IQCE MT1HL1
DDAH2 TGM2 ST6GAL1 SERINC5 KRT8P12 ABCC3 SBNO2 KIF25 GADD45B DIO2 CHMP2B RIPOR1 FOXO1 IGHMBP2 ZMYM6 CEPT1 FKBP10 MEF2A AGTR2 WASHC3 RAD23A ANKRD40 SMAD3 NFATC3 DHPS
NELFE PTPN7 TIMM44 MGP CRYAB EFNA1 ZNF580 PLCD1 PRKCA LDLR EIF4G3 SLC50A1 TAOK3 TINF2 USP24 FOSL2 CORO1B MEGF9 SIL1 VEGFA VIPR1 EPS8L1 GLS CUL5 N4BP1

Decreased expression (100):
- ADGRA3 (adhesion G protein-coupled receptor A3)
- ADM2 (adrenomedullin 2)
- ALOX5AP (arachidonate 5-lipoxygenase activating protein)
- ANKRA2 (ankyrin repeat family A member 2)
- APOB (apolipoprotein B)
- ARHGDIG (Rho GDP dissociation inhibitor gamma)
- BEGAIN (brain enriched guanylate kinase associated)
- BICC1 (BicC family RNA binding protein 1)
- BPHL (biphenyl hydrolase like)
- C6 (complement C6)
- CAMKV (CaM kinase like vesicle associated)
- CAV3 (caveolin 3)
- CCNO (cyclin O)
- CD82 (CD82 molecule)
- CDHR2 (cadherin related family member 2)
- CEP70 (centrosomal protein 70)
- CFAP74 (cilia and flagella associated protein 74)
- CIC (capicua transcriptional repressor)
- CLBA1 (clathrin binding box of aftiphilin containing 1)
- CREB3L2 (cAMP responsive element binding protein 3 like 2)
- CRTAP (cartilage associated protein)
- CTNNBIP1 (catenin beta interacting protein 1)
- CUZD1 (CUB and zona pellucida like domains 1)
- DCP1A (decapping mRNA 1A)
- DCSTAMP (dendrocyte expressed seven transmembrane protein)
- DGCR11 (DiGeorge syndrome critical region gene 11)
- DHRS9 (dehydrogenase/reductase 9)
- DISC1 (DISC1 scaffold protein)
- DNAJC24 (DnaJ heat shock protein family (Hsp40) member C24)
- DSG2 (desmoglein 2)
- EVX1 (even-skipped homeobox 1)
- EXTL2 (exostosin like glycosyltransferase 2)
- FAM153A (family with sequence similarity 153 member A)
- FCGR1BP (Fc gamma receptor Ib, pseudogene)
- FOXC2 (forkhead box C2)
- GADD45G (growth arrest and DNA damage inducible gamma)
- GLMN (glomulin)
- GNB1L (G protein subunit beta 1 like)
- GPR176 (G protein-coupled receptor 176)
- GRIA4 (glutamate ionotropic receptor AMPA type subunit 4)
- GRPR (gastrin releasing peptide receptor)
- GTF2H3 (general transcription factor IIH subunit 3)
- HCG9 (HLA complex group 9)
- HSD17B3 (hydroxysteroid 17-beta dehydrogenase 3)
- IFT56 (intraflagellar transport 56)
- INSL4 (insulin like 4)
- JADE3 (jade family PHD finger 3)
- KCNMB2 (potassium calcium-activated channel subfamily M regulatory beta subunit 2)
- KIF11 (kinesin family member 11)
- KIR2DL3 (killer cell immunoglobulin like receptor, two Ig domains and long cytoplasmic tail 3)
- KIR2DL5A (killer cell immunoglobulin like receptor, two Ig domains and long cytoplasmic tail 5A)
- KLHL36 (kelch like family member 36)
- KRT1 (keratin 1)
- KRT32 (keratin 32)
- LCN2 (lipocalin 2)
- LRRC20 (leucine rich repeat containing 20)
- MAGEA3 (MAGE family member A3)
- MAPK3 (mitogen-activated protein kinase 3)
- MINDY3 (MINDY lysine 48 deubiquitinase 3)
- MNT (MAX network transcriptional repressor)
- MTMR10 (myotubularin related protein 10)
- MYL1 (myosin light chain 1)
- MYO15A (myosin XVA)
- MYOZ3 (myozenin 3)
- NLK (nemo like kinase)
- NNAT (neuronatin)
- OLFML1 (olfactomedin like 1)
- PAIP2B (poly(A) binding protein interacting protein 2B)
- PARG (poly(ADP-ribose) glycohydrolase)
- PCOTH (prostate and testis expressed opposite C1QTNF9B and MIPEP)
- PDE6A (phosphodiesterase 6A)
- PHOX2B (paired like homeobox 2B)
- POLR1HASP (POLR1H antisense, pseudogene)
- POU3F3 (POU class 3 homeobox 3)
- PRPH (peripherin)
- PUS7L (pseudouridine synthase 7 like)
- PWP2 (PWP2 small subunit processome component)
- RNF141 (ring finger protein 141)
- ROBO4 (roundabout guidance receptor 4)
- S100A2 (S100 calcium binding protein A2)
- SAA4 (serum amyloid A4, constitutive)
- SETD1A (SET domain containing 1A, histone lysine methyltransferase)
- SLC25A40 (solute carrier family 25 member 40)
- SLC38A3 (solute carrier family 38 member 3)
- SLC67A1-AS (SLC67A1 antisense RNA)
- SPRR1B (small proline rich protein 1B)
- STAT5A (signal transducer and activator of transcription 5A)
- SUN2 (Sad1 and UNC84 domain containing 2)
- SUSD4 (sushi domain containing 4)
- TGM5 (transglutaminase 5)
- TLN1 (talin 1)
- TMCC2 (transmembrane and coiled-coil domain family 2)
- TMPRSS5 (transmembrane serine protease 5)
- UBQLN4 (ubiquilin 4)
- VPS37B (VPS37B subunit of ESCRT-I)
- VRK2 (VRK serine/threonine kinase 2)
- WNT2 (Wnt family member 2)
- ZKSCAN3 (zinc finger with KRAB and SCAN domains 3)
- ZNF528 (zinc finger protein 528)
- ZXDC (ZXD family zinc finger C)
